Set: TSPOAP1
Species: Homo sapiens
Database: Harmonizome dataset LINCS L1000 CMAP CRISPR Knockout Consensus Signatures
Description: TSPO associated protein 1 (NCBI Entrez Gene Database, 9256)
Link: https://ncbi.nlm.nih.gov/gene/9256
Set type: gene perturbation
Association: gene-gene associations by differential expression of gene A following perturbation of gene B
Measurement: gene expression by L1000 assay

Increased expression (249):
CXCL14, ADH1B, NVL, FABP4, BST2, IFIT1, IFI27, LGALS3BP, GNAS, ESR1, ISG15, SCGB2A1, CLIC5, ASPN, SPINK1, USP7, SCUBE2, STK10, MX1, IFI44L, SCGB2A2, FABP1, ABCA8, GREM1, SRPX,
JMJD6, RTN2, TOX3, PEG10, CXCL12, NAV2, GPC3, KDM5D, TGFBR3, MIR22HG, TFPI2, CEACAM1, MPDZ, SCGB1D2, ANK2, LCP1, RFTN1, CD36, SERPINF1, KLF6, MGLL, OAS1, STAP2, TIMP3, MATN2,
DEGS1, NID1, RET, CDV3, THBS1, DNAJC12, MYH11, MFAP4, MMP11, MKNK2, PSMA7, TUBA1A, A2M, DCN, AKR1C2, ADIPOQ, SGCE, SORBS1, SERPINA5, OLFM1, LAMP5, CNIH4, CYP4B1, OAS3, GAS1,
FILIP1L, C7, PKD1P1, FABP5, PAPSS2, SCG5, PIEZO2, MEIS1, PDLIM3, MX2, ATF3, EMP2, TMPRSS4, IFI44, PLAT, CCN2, LUM, IER5, EIF1AY, SEMA6A, SEZ6L2, RIGI, HPGD, AOX1, KLF10,
GPM6B, CTSA, PBX3, RARRES2, TYRP1, AOC3, CRABP1, SLC20A1, OXTR, VLDLR, CGA, HOXB6, REEP1, PLXNC1, PLPP2, HTR2B, IGF1, PDZRN3, PALMD, LSM5, MRPS16, NPIPA1, SCNN1A, DDX3Y, LIMCH1,
FNBP1, BMPR1A, SCNN1B, APOD, FBLN5, POLR2D, RGS1, VASH2, IFIT3, LSM8, TENT5A, HLA-DPA1, ACSL5, NDUFB4, ABCB1, FZD10, SP110, GGH, MS4A12, GDF15, COX6C, TCIM, QPRT, IRF7, MFAP2,
ZNF706, BCAR3, MPPED2, EPCAM, DNAJA1, THBS2, APOH, HSPA1A, SLC39A6, CDKN1A, USP13, CRABP2, GULP1, PDGFRL, WBP4, MT1F, FBXL12, ISCU, MOXD1, ASS1, ZNF281, SLC38A1, NFASC, HSPE1, PDGFRA,
ZMYND8, FRZB, IL6, GOLGA8A, CPB2, SOWAHC, SYBU, ANKRD10, GGCT, PDZK1, ZC3H7A, GPX7, AOPEP, MCM2, VDAC2, POGLUT2, FGF9, FXYD6, COL10A1, OGN, INHBE, TNFRSF10B, AKR1C1, EPB41L3, EDN3,
ACTA1, COL16A1, TXN, DHRS2, HERC5, CLDN3, ZG16, PCK1, RPS4Y1, AQP8, CHGA, NPY1R, VPS28, NAT1, NSG1, RYBP, HNMT, WWP1, CXCL2, BRD2, ARHGEF40, ITIH5, ARHGEF7, SRSF5, UGT2B17,
MYL9, GFRA1, EEF1A2, SUGCT, RSAD2, PSMB8, MAOB, TXNDC9, OSBPL1A, ENY2, CACYBP, CPM, TTC39A, TOB1, FGFR1, DPYSL2, SIX1, HNRNPAB, L1CAM, OLFML3, UGT2B4, NXF1, TRIM36, U2AF1

Decreased expression (249):
S100A8, S100A9, LTF, FGFR3, CSTA, PLBD1, LCN2, MMP9, S100A12, CASP10, GJA1, KRT6A, CHI3L1, RARRES1, TARP, GLUL, EIF5A, CSGALNACT1, GAPDH, CYBB, SMC1A, FPR1, HBD, KRT13, HBB,
IL1RN, SERPINB3, SLC15A2, CYP1B1, ALDH2, ALDH1A1, CASP2, MMP12, EREG, TCN1, CCDC85B, CLCN3, ANO10, CEACAM6, FOXC1, STEAP1, ALAS2, TRIM29, SPRR1B, P3H2, DRC9, NKX3-1, ITGA6, PDZK1IP1, PI3,
ELANE, SLC4A1, GALNT3, MAGEA3, CLEC5A, SLC25A14, H1-2, BPGM, KLK10, NUDT11, MPP1, GPI, KRT6B, NLRP2, CD38, ALDH3A1, FXYD2, KLK11, PGGHG, CHST2, LYZ, FAM3C, MPO, ANXA1, PGD,
CALR, HMBS, SNCA, STEAP3, EIF2S3, HNRNPL, COL1A2, KRT16, CLEC7A, AHSP, TIMM9, ADM, SLC2A5, CA12, OLFM4, COXFA4L2, CLCA2, TSPO, ACP3, NUSAP1, PKP1, BIK, TMEM106B, NAMPT, KRT17,
LY6D, SELL, MMP7, PKM, NTS, TGM2, PERP, RACGAP1, BCL2L1, MED22, BCR, SLC6A8, CNOT4, TSPAN5, RANBP1, S100A7, GALC, NMU, EMP3, MNDA, BGN, SOD2, COMT, GCLC, NOTCH3,
ZSCAN18, APLP2, ALOX5, GFAP, SERPINB4, ZNF395, FCER1G, IMPA2, ID4, GSDMB, SLC17A3, AGK, REG1A, RNF141, CSRP3, MXRA7, CTNNB1, TBC1D31, NEO1, SPRR2B, KRT19, DPY19L2P2, FUCA1, KRT5, H1-0,
CD14, H2AC25, ABCC4, NEK2, ADAM9, TRIB2, TGFB1, AMD1, PRTN3, CAV2, EPB42, ADD2, UAP1, DSG3, CIAO3, BPI, PRF1, MSMB, MAGEB2, CAPNS1, MUC5AC, ANKRD36, NFAT5, SPRR1A, FABP6,
CST7, NIBAN1, SPRR3, CXCL5, TNFAIP2, VSNL1, SOX9, NQO1, PDP1, TCAF1, PSMD3, ELOVL5, TPD52L1, GALNT1, TYMS, CST3, ATP5MF, ARF5, MAGEH1, SEH1L, ADD3, MGAM, EXTL2, EPHB6, FLOT2,
UPK1B, TBL1XR1, MALL, RAB13, TRRAP, IGFBP2, KCNJ16, S100A2, ARHGAP22, ITGB4, AARS1, TNFAIP8, FABP7, AQP1, SLC4A4, LYPD3, MS4A3, NPL, CPD, STK32B, GRB7, ALG6, F5, ZBTB18, RUVBL2,
SPINT2, KDELR3, ID1, CD40, PRDX4, TPM4, ISYNA1, RNASE2, SIRT3, CEACAM8, MAP7, CLIC3, GUCY1B1, BCL11B, CASC3, SCARA3, CAMP, ANXA2, FCN1, BLVRB, MRPL40, AKR7A2, ALDH5A1, GCAT
